Gene set: CRCGN016_MCF10A.WT.HP_24H:A12
Species: Homo sapiens
Database: Harmonizome dataset Carcinogenome Chemical Perturbation Carcinogenicity Signatures
Description: 1-benzyl 2-butyl phthalate 11.28 um perturbation at 24 h in MCF10A.WT.HP (Carcinogenome)
Set type: small molecule perturbation
Association: gene-small molecule perturbation associations by differential expression of gene following small molecule perturbation
Measurement: gene expression by L1000 assay

Increased expression (39):
CNPY3 CASP2 ADGRE5 STAP2 ABCC5 FKBP14 ARID5B SPAG4 CTNNAL1 OLFML2B IGHMBP2 IKBKE ID2 NUTF2 MTFR1 STAMBP GFOD1 MDM4 U2AF2 HNRNPH1 GET1 TMPRSS11D RLIM SIRT3 TWSG1
RBBP5 TXNL4B AGR2 THRAP3 SBNO1 HDAC2 HOXC6 MTA2 CTR9 POMK CTSZ IFITM3 IFITM2 TMEM101

Decreased expression (47):
COG7, DNAJA3, GDF15, CCNB1, PCCB, MELK, HAGH, PAM16, TCEAL2, PDXDC1, DHPS, KDM3A, HIRIP3, ZNF500, BFAR, ATP6V1B1, STXBP2, RAB33A, ZNF263, ECHDC2, MAGI2, CBLIF, MUC6, METTL22, SCAMP5,
PCDHA9, POLR3E, MT1X, TRIM36, SOX3, MPHOSPH8, ATP4B, LIPF, METTL25B, CSHL1, BEX4, KCTD13, BPHL, TMEM268, PRKCQ, BOLA1, MGRN1, GSPT2, AP1M2, ADAT1, SH3GL2, TOX3
